Gene set: CRCGN016_MCF10A.TP53.M_24H:D17
Species: Homo sapiens
Database: Harmonizome dataset Carcinogenome Chemical Perturbation Carcinogenicity Signatures
Description: 2-ethyl-2-hexenal 33.32 um perturbation at 24 h in MCF10A.TP53.M (Carcinogenome)
Set type: small molecule perturbation
Association: gene-small molecule perturbation associations by differential expression of gene following small molecule perturbation
Measurement: gene expression by L1000 assay

Increased expression (12):
STAP2 SRC COMP WIF1 METRN MELK IGHMBP2 PSMC4 BID PACSIN3 TMEM14A ACAA1

Decreased expression (26):
MAPK13, LAP3, SLC5A6, PMM2, ACOT9, HMG20B, CHMP4B, ADI1, DHRS7, CLPX, VDAC1, PSIP1, TOPBP1, TIMP1, FASN, WARS1, MFSD12, TRIB3, TCTA, KDM3A, LAMP3, PIGB, APOO, MAOB, SUPV3L1,
VEGFD
